GPR123 knockdown 96h MCF7
Homo sapiens, Enrichr library L1000 Kinase and GPCR Perturbations

Set type: genes differentially expressed after knockdown, knockout, mutation or overexpression of the named gene
Resource: https://clue.io/

Up-regulated or higher (300):
PKNOX2, SLC24A2, LSP1, OR1G1, ZNF335, RPL30, SARDH, ETNK2, SUPT5H, DCP2, RACK1, MVK, RPS23, RBM26, KRT35, POU3F3, UBXN1, SMG6, TXNRD3, ALOX15B, GIP, RPL35A, CNIH1, PGAP2, HIC1,
LRP6, GDF2, CCL13, TUB, MBL1P, IL33R, NSDHL, MMP27, EIF3A, PRLH, KMT2D, TUBGCP2, STN1, ARR3, HIF3A, RBPJL, ABI2, FOXH1, INPP5K, TRMT2A, COX7A2, H4C4, BNIP3, DPY19L1, SATB1,
DRC3, BRF1, NADK, LOC647070, SCARB1, INSL6, PLA2G2E, PPIL6, RNGTT, RPS13, HFE, TMEM208, RPS10, SNRPG, URB1, AHSA1, KCNS1, RPL35, CPSF1, C6orf62, TONSL, CHORDC1, MRPS16, ZNF532, PLAC1,
IL18BP, PSMC1, TRHR, LRRC8D, SMARCAL1, DESI1, PPP1R2C, ACKR2, EWSR1, STRADA, PIAS2, CLDN11, CRYGA, RERE, POU2F2, SLC49A3, PAX4, ITPA, RPL9, TRIM66, NUP205, LRRC40, MRPS22, OR2H2, MAPK4,
COL19A1, SELENOP, EIF2B4, ZNF518A, PA2G4, FARP2, PAX3, SLC17A9, GLP2R, NMT1, KHDC4, RNF138, EEA1, SCO2, EEF1A1, KRT84, BAG6, RPL41, TUBA1C, POLG2, RPL7, DRD2, LOC100129250, LOC729164, BSDC1,
HPS6, CROCC, KLF15, SUSD5, LRRC23, SPTB, WDR25, SND1, GUCY1B2, DNAH17, GFRA2, OR6A2, PDE7B, XKR8, OSM, PRPH2, NTN1, RNF139, TACR1, MAP2K2, UNC5C, CHIA, RPP40, HBB, TAF2,
TP53I11, EIPR1, SP140L, FBXL8, MPIG6B, ALDOAP2, RXFP3, PCDHB6, MCOLN1, ABHD18, AGO1, RGR, TBC1D2B, CYP11A1, CEP164, SLC12A4, YY2, NPAS1, RPL27, LCT, RNF8, RBFA, CEBPZ, MED7, ERVMER34-1,
GYG2, EOGT, ACAD10, PPIA, GABRG2, CREG1, EIF3M, SP3P, SLC25A42, ZNF280A, PDE1B, CSDC2, ME2, MTMR8, CLTA, PSMD11, GPR52, VWA7, ADAMTS13, H2AC4, TNS1, RPL23A, KIR2DS3, ISG20L2, NOS1,
DRICH1, OTUD7B, GJA8, KCTD7, SAP30L-AS1, RPL13P5, ZBTB32, AVP, ATRX, CD22, MASP2, RPL7A, HTT, COLEC11, CBR1, MAMLD1, KLHL35, NOS2, DNAJB12, ABHD10, CRTAC1, ESRRB, DAZAP1, ZNF512B, EIF1,
RGS14, SMR3A, RADX, RFX3, OR2S2, GML, ME3, QSER1, RPS19, ZMYM1, RPS15, PDE10A, ASPSCR1, NCR2, RREB1, RPL23AP32, RETREG3, LOC254896, KAT2A, IGSF1, NELFA, IBA57, EMC7, ACADS, EXOSC4,
RPL10, PPP2R5A, IL1RAPL2, PSMD4, ABCC5, IGHA1, AP2A2, ZNF451, ATXN8OS, RPS18, DOCK6, LEP, ZC3HAV1, ETV3, ANGEL1, DLC1, CSTF1, SHOX, MGAT3, DDX49, LOC399904, TREM1, CD244, PPP6C, DYNLT3,
MGRN1, EXO5, RPS4X, IQSEC2, DLGAP1, LAMTOR5, MNX1, GNB1L, WNT8B, SKIC3, FOLH1, ASCL3, RPS15A, APAF1, FRMD8, CTRB2, INHA, CCT8, DLL3, PTTG3P, TSC22D3, NTN3, THRB, CLEC3B, BRME1

Down-regulated or lower (300):
ABCB6, ABL2, ACTR1B, ACTR8, ADAM15, ADAM2, AKT1, ALPK1, AMDHD2, ANK1, ANKRD2, ARHGAP33, ARID5A, ARSD, ART4, ATAD3A, ATAD5, ATG3, ATP2B3, AUNIP, BCL3, BCR, BMP2K, BORA, BTD,
C9orf40, CACNA1A, CACNG1, CAD, CADPS, CAMK2A, CAMK2B, CAND1, CASQ1, CASR, CAST, CCDC186, CCDC71, CD28, CDC50A, CDC5L, CDHR5, CDK10, CDK4, CDK5RAP3, CEBPG, CERS6, CGRRF1, CHMP4A, CHN2,
CHRNB1, CLASP2, CLPB, CLTB, CNR2, COA1, COL7A1, COLQ, CRBN, CREB1, CRHR2, CSK, CTDSP2, CYLC1, CYREN, DBT, DCAF7, DES, DGKQ, DKFZP434C153, DLD, DNAI7, DNAJC22, DOCK5, DOK3,
DRG2, DSC3, DSCR4, DTNB, DYNC1I1, ECH1, EFNA2, EIF5, ELAC1, ELMO2, EMILIN2, EPHB4, ESRRG, EXOC5, EXOG, EZH1, EZH2, FAM120C, FAM131B, FBP2, FBXO41, FEM1B, FGF6, FKSG49, FNDC8,
FOXB1, FZR1, GABARAP, GAR1, GC, GDAP2, GINS4, GLE1, GNG13, GNL3LP1, GP2, GP5, GPATCH4, GPD2, GPI, GPLD1, GRN, GRWD1, GSTCD, H1-1, H2AJ, H2BC14, H2BC3, H4C13, HCP5,
HDGFL3, HIF1AN, HIVEP2, HMGB1, HROB, HSD17B11, HSD17B14, HSPBAP1, HTN3, ICAM1, ID4, IGH, IGHG1, IGKV1D-8, IKZF2, IL21R, ILK, INPP1, IPPK, IRAK4, ITGAE, KAT6A, KCNC1, KCNJ10, KIAA0040,
KIF24, KLHL22, KLK1, KLK15, KNOP1, KRT12, LATS1, LBR, LOC100127972, LRRC37BP1, LSR, MAGEC3, MAPKAPK2, MARS1, MASP1, MDM4, METRN, MICAL3, MIS12, MIS18A, MIS18BP1, MPL, MPP2, MTF2, MTMR3,
MUSK, MYO5A, NAA38, NAGK, NAMPT, NCOA3, NFKB2, NFYB, NOL10, NPAT, NR2C2, OGFR, OGG1, OR5I1, PANX1, PAQR4, PARP6, PCDHA3, PCDHGA1, PCLAF, PCMT1, PDGFB, PDPK1, PIGR, PML,
POGK, POU3F4, PPFIA4, PPP4R3A, PRR14L, PRSS23, PSEN1, PSMC5, PTGDR, PTPRA, PVT1, RAB28, RAD23A, RAD51D, RALGPS2, RASAL2, RBM48, RECQL5, RERGL, RIF1, RTRAF, SCN7A, SEMA6D, SGSH, SIRT6,
SLC11A2, SLC12A3, SLC19A3, SLC22A14, SLC28A3, SLC31A2, SLCO1B1, SMARCC2, SNTB2, SORBS3, SOX14, SPEG, SRF, SUCLA2, TAAR5, TAF1A, TAFAZZIN, TAOK3, TAX1BP3, TCP1, TEC, TFEB, TG, THAP1, THSD7A,
TIMM8A, TLN2, TMEFF1, TMEM259, TMEM38B, TMEM40, TMOD1, TNFRSF4, TNFSF18, TNIP1, TNPO3, TPRA1, TRIP4, TRPC7, TRPM3, TRRAP, TSPO2, TTC4, TUSC2, TWF1, TWF2, TYW2, UBA6, UGT2B28, USP39,
UTP25, VDAC1, VIPR2, VRK1, VTN, WASHC3, WASHC4, WDR4, WNT6, WTAP, XRCC1, ZBTB24, ZBTB6, ZFP37, ZFPL1, ZKSCAN1, ZKSCAN5, ZNF107, ZNF202, ZNF212, ZNF239, ZNF273, ZNF318, ZNF592, ZNF701
